Gene set: BE-95-OR23_1uM
Species: Homo sapiens
Database: Harmonizome dataset NIBR DRUG-seq U2OS MoA Box Gene Expression Profiles
Description: Dose=1uM, (R)-2-Hydroxy-N,N-dimethyl-3-((2-((1-(5-methylfuran-2-yl)propyl)amino)-3,4-dioxocyclobut-1-en-1-yl)amino)benzamide, Chemokine CXCR2 (IL-8 beta Receptor) Antagonists;Angiogenesis Inhibitors;Apoptosis Inducers;Chemokine CXCR1 (IL-8 alpha Receptor) Antagonists targeting CXCR1, CXCR2 (Novartis, 9865554)
Link: https://pubchem.ncbi.nlm.nih.gov/compound/9865554
Set type: drug perturbation
Association: gene-drug perturbation associations by differential expression of gene following drug perturbation
Measurement: gene expression by RNA-seq

Increased expression (1):
PASD1

Decreased expression (1):
ZNF622
